# Larotrectinib sulfate_Panc 03.27

Organism: Homo sapiens
Source: Harmonizome dataset Tahoe Therapeutics Tahoe 100M Perturbation Atlas
Set type: drug perturbation
Association: gene-drug perturbation associations by differential expression of gene following drug perturbation
Measurement: gene expression by RNA-seq

Larotrectinib sulfate perturbation in Panc 03.27 cell line (Tahoe Therapeutics)

Increased expression (100):
LAMB3, ITGA2, GPRC5A, ARHGEF28, LMO7, EGFR, HNRNPA1, PABPC1, MACF1, C3, AKAP12, DSPP, KTN1, VEGFA, TGM2, NAV2, KRT18, RPS3, HSP90AB1, PCBP2, MYH9, KRT17, FTH1, CD47, FMNL2,
RIMKLB, ARRDC3, HERC4, PPP1R15A, SYNE2, BACE2, SEPTIN9, NPM1, DSCAM, SOD2, KLHL24, RPS6, TMF1, UGCG, RIOK3, AGAP1, GULP1, THSD4, EEF1G, HIVEP2, MAP4K4, SAMD4A, VIM, SET, B2M,
PPP3CA, KLF6, OPTN, EZR, CANX, DIAPH1, BRD4, ESYT2, SMOC1, DUSP5, GBE1, RICTOR, RPL7, SYT14, ZFP36L1, GOLGB1, TIMP2, APLP2, ASAP2, FNIP1, SRRM2, AFF1, HDGF, AKAP9, SOX4,
STC2, ELF3, P4HB, HNRNPDL, WWC1, SLK, DOCK5, HNRNPU, G0S2, PITPNC1, DST, ERRFI1, PNN, BNIP3L, FRMD6, KYNU, SPTAN1, CMIP, PHF3, SRI, SACK1A, FAM107B, PDLIM5, SVIL, ARHGEF3

Decreased expression (100):
- GAPDH (glyceraldehyde-3-phosphate dehydrogenase)
- HSPA5 (heat shock protein family A (Hsp70) member 5)
- TPT1 (tumor protein, translationally-controlled 1)
- EMP1 (epithelial membrane protein 1)
- TM4SF1 (transmembrane 4 L six family member 1)
- EPS8 (EGFR pathway substrate 8, signaling adaptor)
- DLG1 (discs large MAGUK scaffold protein 1)
- ANXA2 (annexin A2)
- PARP14 (poly(ADP-ribose) polymerase family member 14)
- LOC112694756 (uncharaterized LOC112694756)
- HSP90B1 (heat shock protein 90 beta family member 1)
- ARHGAP26 (Rho GTPase activating protein 26)
- RBM39 (RNA binding motif protein 39)
- KRT8 (keratin 8)
- SMC4 (structural maintenance of chromosomes 4)
- B4GALT5 (beta-1,4-galactosyltransferase 5)
- DCBLD2 (discoidin, CUB and LCCL domain containing 2)
- RPS24 (ribosomal protein S24)
- NCOA7 (nuclear receptor coactivator 7)
- TMSB10 (thymosin beta 10)
- HLA-C (major histocompatibility complex, class I, C)
- SMURF2 (SMAD specific E3 ubiquitin protein ligase 2)
- TMSB4X (thymosin beta 4 X-linked)
- TNFRSF21 (TNF receptor superfamily member 21)
- TMEM123 (transmembrane protein 123)
- FUT8 (fucosyltransferase 8)
- SLC12A2 (solute carrier family 12 member 2)
- RPL35A (ribosomal protein L35a)
- EFNA5 (ephrin A5)
- LAMA4 (laminin subunit alpha 4)
- EGR1 (early growth response 1)
- CD2AP (CD2 associated protein)
- FRMD5 (FERM domain containing 5)
- DDX5 (DEAD-box helicase 5)
- RPLP1 (ribosomal protein lateral stalk subunit P1)
- ABTB2 (ankyrin repeat and BTB domain containing 2)
- SPATS2L (spermatogenesis associated serine rich 2 like)
- VCL (vinculin)
- ECT2 (epithelial cell transforming 2)
- NF1 (neurofibromin 1)
- TSC22D2 (TSC22 domain family member 2)
- CALM2 (calmodulin 2)
- CTNND1 (catenin delta 1)
- RUNX1 (RUNX family transcription factor 1)
- ZFAND3 (zinc finger AN1-type containing 3)
- NT5C2 (5'-nucleotidase, cytosolic II)
- SENP5 (SUMO specific peptidase 5)
- KDM3A (lysine demethylase 3A)
- POLR2A (RNA polymerase II subunit A)
- MAL2 (mal, T cell differentiation protein 2)
- WWTR1 (WW domain containing transcription regulator 1)
- MBNL1 (muscleblind like splicing regulator 1)
- NRIP1 (nuclear receptor interacting protein 1)
- H1-0 (H1.0 linker histone)
- ARL6IP1 (ARL6 interacting reticulophagy regulator 1)
- ANKRD10 (ankyrin repeat domain 10)
- TBL1XR1 (TBL1X/Y related 1)
- TFRC (transferrin receptor)
- BIRC3 (baculoviral IAP repeat containing 3)
- ASPH (aspartate beta-hydroxylase)
- PPP2CA (protein phosphatase 2 catalytic subunit alpha)
- RALY (RALY heterogeneous nuclear ribonucleoprotein)
- OSBPL3 (oxysterol binding protein like 3)
- HLA-B (major histocompatibility complex, class I, B)
- SYNGAP1 (synaptic Ras GTPase activating protein 1)
- JMJD1C (jumonji domain containing 1C)
- RYBP (RING1 and YY1 binding protein)
- GPHN (gephyrin)
- CASK (calcium/calmodulin dependent serine protein kinase)
- MACC1 (MET transcriptional regulator MACC1)
- RLF (RLF zinc finger)
- AP3B1 (adaptor related protein complex 3 subunit beta 1)
- EHF (ETS homologous factor)
- ARF1 (ARF GTPase 1)
- HIVEP3 (HIVEP zinc finger 3)
- RTN4 (reticulon 4)
- RPL30 (ribosomal protein L30)
- SLC25A36 (solute carrier family 25 member 36)
- PTMA (prothymosin alpha)
- PLAT (plasminogen activator, tissue type)
- ATP1B1 (ATPase Na+/K+ transporting subunit beta 1)
- ETV6 (ETS variant transcription factor 6)
- ARIH1 (ariadne RBR E3 ubiquitin protein ligase 1)
- PAN3 (poly(A) specific ribonuclease subunit PAN3)
- ARHGAP5 (Rho GTPase activating protein 5)
- SEMA4B (semaphorin 4B)
- PTK2 (protein tyrosine kinase 2)
- RAD21 (RAD21 cohesin complex component)
- CSNK1A1 (casein kinase 1 alpha 1)
- RNF19A (ring finger protein 19A, RBR E3 ubiquitin protein ligase)
- SPAG9 (sperm associated antigen 9)
- RPL34 (ribosomal protein L34)
- RPS5 (ribosomal protein S5)
- S100A6 (S100 calcium binding protein A6)
- TXNRD1 (thioredoxin reductase 1)
- RRBP1 (ribosome binding protein 1)
- COPB2 (coat protein complex I subunit beta 2)
- SDC4 (syndecan 4)
- TOP2A (DNA topoisomerase II alpha)
- CLTC (clathrin heavy chain)
